Gene list: KCNIP3 KO MOUSE GSE16874 CREEDSID GENE 1031
Species: Mus musculus
Database: Enrichr library TF Perturbations Followed by Expression
Study: GSE16874
Set type: genes differentially expressed after knockdown, knockout, mutation or overexpression of the named gene
Resource: http://www.ncbi.nlm.nih.gov/geo/

Up-regulated or higher (245):
Acod1, Adgre1, Adss1, Afap1, Antxr2, Ap1s3, App, Arg1, Arl6ip5, Arsk, Asb2, Asns, Atf3, Atf5, Atp10d, Batf3, Bnip3, Bst2, C3, C3ar1, Cacna1s, Casp1, Casp4, Ccdc122, Ccl3,
Ccl4, Ccl5, Ccng2, Ccpg1, Ccrl2, Cd14, Cd24a, Cd9, Cdkn2b, Chac1, Ckb, Clec2d, Clec4d, Clec4e, Clec7a, Clybl, Cmpk2, Coro2a, Creb3l2, Creld2, Ctsd, Ctse, Cxcl1, Cxcl2, Cxcl3,
Cxcr4, Cybb, Ddit4, Cr2, Degs1, Depdc7, Derl3, Dhx58, Dnajb9, Donson, Dram1, Dusp1, Eaf2, Edem1, Egln3, Ehd3, Ehd4, Eif2ak2, Emb, Emilin2, Endou, Entpd1, Evi2a, Evi5, Fcer1g,
Fcgr2b, Fcgr4, Fcrla, Fcrl1, Ffar2, Filip1l, Fndc3b, Fos, Fpr1, Fpr2, Fyb1, Gadd45a, Gas2l3, Gbp6, Gja1, Glipr1, Glipr2, Glrx, GVINP1, Gzma, Gzmb, H1f0, H1f2, H2bc4, H4c2, Hck,
Hepacam2, Hmgcs1, Hmox1, Hnrnpll, Hsd11b1, Hsp90b1, Hspa13, Ido1, Ier3, Ifi44, Ifi44l, Ifitm3, Igsf6, Il1a, Il1b, Inpp1, Inpp4b, Insl6, Isg15, Isg20, Jchain, Katna1, Kcnk6, Lacc1, Lax1,
Lcn2, Lgals1, Lgals3bp, LILRB1, Lilrb4a, Lin7c, Lipc, Lpgat1, Lpin1, Lratd2, Lst1, Ltk, Ly6d, Marco, Mcub, Mnd1, Mpeg1, Mx1, Myef2, Myzap, Ociad2, Ogfrl1, Oosp1, Os9, P2ry12,
P2ry13, Paip1, Parp12, Pf4, Pfn1, Pik3ap1, Pla2g7, Plaat3, Plac8, Plek, Plin2, Plxnd1, Pmaip1, Ppbp, Prdm1, Prelid2, Prnp, Cap1, Psmb9, Ptpn22, Pxdc1, Pxk, Pycr2, Qrich1, Rabggtb,
Rasgrp3, Rbm45, Reep5, Rgcc, Rgs10, Rhob, Rnase6, Rpl39l, RPS4XP3, Rsad2, S100a11, S100a8, S100a9, SAA3P, Saraf, Sat1, Cd36, Sdf2l1, Sec24d, Sel1l, Selenok, Selenop, Selenos, Selenow, Sla,
Serp1, Serpinb2, Serpinb9, Slamf9, Slc11a1, Slc2a9, Slc38a6, Slc41a2, Slc66a3, Slc7a7, Snx20, Spcs2, Srrm2, Stard3nl, Stard4, Stat2, Stoml1, Taf15, Tent5a, Tent5c, Tfec, Tg, Tmcc3, Tmco1, Tmem154,
Tmem26, Tmem71, Tmem87a, Tnfrsf14, Tspan13, Tspo, Tuba1a, Txndc5, Txnip, Tyrobp, Uba7, Upp1, Uqcr10, Usp18, Vpreb3, Zbp1, Zc3h11a, Zc3h12d, Zc3h4

Down-regulated or lower (190):
Polg, Atp6v0e2, Tut4, Insm1, Per1, Rasgrp2, Smyd2, Golt1b, Pink1, Hpdl, Cdk5rap1, Nbn, Uchl1, Fmnl2, Slc49a4, Rnpep, Serbp1, Prr5, Dusp6, Lta, Ube2l3, Klhl42, Slc68a1, Tango6, Lad1,
Tjp2, Sh3bgrl3, Thy1, Cd300lf, Fam43a, Mcm8, Nop10, Map4k2, Jpt2, Ighg3, Dbp, Pdzd8, Nudt15, Cbx6, Dis3l, Lxn, Riok2, Itpkb, Arhgap26, Afg2b, Mgat5, Gsto1, Ercc6l2, Egr3, Spred1,
Dtwd1, Parp1, Mllt3, Exosc1, Crybg3, Mgst2, H3c4, Atpaf1, Thumpd1, Lsm1, Ralgapa2, Spdl1, Inafm1, Ptpn3, Gemin4, Spryd7, Chd3, Slf1, Xxylt1, Hs6st1, Nherf1, Trim32, Cisd3, Gcsh, Ccnb1ip1,
H3c7, Vdr, Neat1, Tanc1, Kyat3, Heg1, Itga6, Snrnp200, Efhd2, Ccl22, S100a6, Npc1, Ifi211, Slc39a10, Ints4, Scoc, Fam98b, Dusp2, St3gal5, Brpf3, Pttg1, Zfpm1, Pomgnt1, Slc15a2, Sh2b2,
Spp1, Hycc2, Nap1l1, Plcxd2, Plbd1, Gga2, Gramd4, Ttc27, Noc2l, Dennd4c, Oip5, Bub1, Riox2, Gbp2, Chm, Pi4kb, Plekha8, Ppwd1, Il27ra, Fam167a, Fam120aos, Sorl1, Tomm34, Man2b1, Mmachc,
Rpp40, Hddc3, Ifi209, Alad, Rnf149, Cep290, Nlrc3, Gbp7, Zdhhc13, Prdx2, Sbk1, Pus7, Fcmr, Dcp2, Prxl2c, Pacs2, Kctd14, Adm, Spdyaos, Lats1, Nelfa, Aldh9a1, Kctd1, Gpcpd1, Cep19,
Xkrx, Polr1b, Slc39a8, Nrros, Ssbp2, Tlr1, Klf2, Gas5, Slamf6, Ephx1, Tfpi, Nfkbid, Klf10, Ppic, Noc3l, Kif20a, Tmem68, Rras2, Pop4, Rer1, Noa1, Pfn2, Rgs18, Mreg, GIMAP3P,
Pde7a, Igf2bp3, Snhg7, Efcab7, Iqcc, Ndufaf6, Gcdh, Crhbp, Klhdc1, Snapc1, Smad1, Tmem176a, Nsun3, Carm1, Trmt6
